Organism: Mus musculus
Source: Enrichr library HDSigDB Mouse 2021
Set type: gene signatures collected for Huntington's disease research
Resource: https://www.hdinhd.org/

Genes (33):
Ago4, Caskin1, Chmp1b, Clspn, Coch, Cpne2, Dgat2, Dusp14, Fam43a, Fst, Gask1b, Gnb4, H2bc15, H3c13, H3c14, H3c15, H3c2, H3c6, H4c14, H4c6, Kcns2, Neu2, Nnat, Otof, Pdyn,
Rab3c, Rasgef1c, Sema3e, Slc7a8, Syt9, Tmem41a, Tnnt2, Trim17

Gene set: Striatal Expression In Vehicle Treated PDE10A KO Mice Vs WT Mice GSE40377
Study: GSE40377
